Gene list: CPC017 MCF7 24H-digoxin-10.0
Species: Homo sapiens
Database: Enrichr library LINCS L1000 Chem Pert
Set type: genes differentially expressed after treatment with a drug or compound
Resource: https://clue.io/

Up-regulated or higher (228):
GCNT2, GARRE1, EGFR, LPIN1, EVL, CIAO3, FGF5, GNAS, NRXN3, TCL6, FAM174C, INKA2, SUB1, CTDSPL, CTAGE11P, NARS2, MATR3, CUL9, NABP1, ITGB5, FLJ42627, HIGD2A, CSF3R, ROBO3, CDK13,
HIPK3, CD44, DCTD, DPEP1, CNTLN, HTATSF1, RPL23AP32, C1QB, EMC7, CA14, FOXF1, HADH, CASP10, ACAP1, DYSF, PWP1, TLCD3A, DNAAF2, PLPBP, OXSR1, F8, PPARD, XPNPEP1, CELP, H2BC4,
RGL2, LDB3, MPIG6B, HCFC2, DDX28, ANAPC5, CXCL10, JUN, CPLX2, BABAM2, UBE2J1, E2F3, STUM, CWH43, FGF6, FAM234B, PPP2R5C, DCTN2, ADCYAP1, PURA, DR1, CDKN2D, NPR2, BRCC3, BAHCC1,
PSMA7, HNF4G, CD59, CPEB3, GTF2E2, CLDN7, GABRA3, ADAM22, EHD1, CEP104, PLSCR3, ECH1, DHTKD1, ELF5, ANXA4, GPR107, CTBP1, DTNA, ARHGAP28, CFH, NUP93, C1QA, CCDC6, BCL10, SERPINB2,
ECI2, ERBB3, LMF2, CDKN2A, GALNT2, TAF1A, ATP1B2, HNRNPA3, CALD1, HGD, WASHC5, TBC1D1, COX7C, HCG4B, PSME2, DNTTIP2, LOC100505650, ALG3, BTD, CACNA1D, EPS8L1, IL13RA1, CALU, HFE, ZNF16,
DPM2, CCL25, DKK3, DYRK2, HBB, CRHR1, CLEC10A, BBX, GLUL, GLUD1, COL1A1, CDH15, CDC5L, COL6A1, POU5F1P4, MAP2K5, GTSE1, PNP, VWA7, XPO7, ESS2, AASS, ISOC1, FBXW10B, PLEKHH3,
ADGRA3, GRK3, NR4A2, AQP1, GSTT2, ATP2B1, AMDHD2, CYP46A1, CACNA1C, ITGA2B, DCN, CSNK2A1, C1orf116, EI24, TBC1D9B, NOP14-AS1, PPP2R5B, ACAN, PSMA2, CIRBP, PARP8, ITCH, HIVEP3, HDHD5, SH3BP5,
CHI3L1, GCFC2, HEATR1, CD55, RGS12, BCKDK, PTMA, CHD8, ANGPTL2, BDH2, ADAM23, ATPAF2, HIGD1B, IL1RN, RTCB, SSBP2, CSTF2T, ZNF273, ALAD, KRT5, WSB1, CCND2, EGF, FRY, CMC2,
CDX2, WASF3, RAD50, ERBIN, GGT5, ELAC2, NUSAP1, UTP14A, L1CAM, APOO, SNRPD1, HIRA, ATXN10, REG1CP, DRD2, CLTB, CPSF6, ATP10B, KANSL2, DSTN, RNF19B, PKP3, ZNF107, TKFC, CENPF,
BAP1, CXCL13, TNPO2

Down-regulated or lower (253):
GALNT10, ABCC6, CPOX, DST, PCLAF, XPNPEP3, MNAT1, ARAP2, NOC2L, ANXA2P3, ACTL7A, HS2ST1, FST, IHH, GAS2L1, BCL6, ASTN1, KCND3, FERMT2, TRIM2, METTL4, ASMT, TAT, HNRNPL, RAB4A,
ARL6IP4, CCHCR1, DNAJB2, HADHA, EFNA4, CCNB2, IPO13, NRAS, B3GALT1, GNAO1, CASP6, PMS2P1, BAIAP3, JMJD7, CPNE6, CDK13, HFE, NPRL3, DCAF6, LHX1, AFM, ATP6V1D, PSMG1, DDX47, ALPK3,
SHLD2, RPAP1, C6, CEBPA, PAICS, GYPB, TSLIG2, CTNNA1, FMO6P, GALR3, CD7, VIPAS39, DPH5, COX8A, PRDX3, CD44, HNRNPH2, ADGRG3, IL6, IGFBP1, ST7, BIRC3, DUSP7, CALM3, EVA1B,
CD4, ACTG1, CD80, TOR1A, MOG, CHD3, CRY1, UFM1, APBB2, ABHD6, IL6ST, BLMH, IL17RC, GABRP, BCLAF1, CANT1, ENPP1, HIVEP2, MAGI1, ITSN2, NUBP2, TIAM1, GAPDH, FPR1, PPP1R14B,
HBQ1, ALG8, CSTF1, GRIN1, ASRGL1, CDK9, ITGA7, CLTB, TRIB1, CDK8, GPD2, RREB1, HS3ST3A1, CPA4, ITFG1, OXA1L, SLF2, EIF1, PIGB, AHI1, FAT2, CCT5, EMP1, SMNDC1, FZD4,
STXBP2, RPS6KA1, MAP4K4, ARMH3, FLAD1, CALCRL, GZMK, CCN1, HPN, ELAVL1, AASDHPPT, ARSD, ABCG1, DAPK1, ITGA10, CXCR1, CD93, GCH1, FHL1, POP4, PROS1, CYP2A7P1, EFCAB14, ACHE, AARS1,
CYP2E1, NSUN5, GABBR2, MRM1, COPB2, ETAA1, ADH5, EML3, USP14, RPS6, TRAPPC6A, OPTN, BID, BMAL1, ABHD2, LPGAT1, ADAM20, TMEM231, CETN3, ATP5PD, FAM135A, CENPC, GABPB1-IT1, CLDN18, NPEPL1,
CLEC5A, RRP8, GRID2, GGA2, BLVRA, NRIP1, ABCC8, SKIC8, CYLD, ARNT2, CEP57, ALDH3B1, H2BC8, PIK3C2B, CDH6, NT5DC2, RERGL, TMEM109, CDKL3, DSP, BNIP3L, P2RY13, BNC2, WIPI1, ADAMTS6,
BLNK, CASP10, IFT122, ALG12, LRRC41, BIN3, FOXJ1, CEP135, SKP1, PAK6, GPR161, CYP2W1, DOCK9, DNAI1, FANCA, AKR1D1, ATP2A3, MSH6, CACNB2, MYDGF, GNAL, ACAN, DBP, TIMCC, GRB14,
ZNF586, CRYBB1, FPGT, UTP25, FRMPD1, CLCN3, EYA2, GSDMD, PSMB10, TAC1, SHB, NTRK2, FOXG1, FN1, FAM76A, RIGI, CROCC, FAU, MCTP1, TMEM242, FBXO9, OXSM, FCGR2C, FBXO11, HLA-DRA,
FLJ11292, HSPA1A, JUN
